Set: Genes Down-Regulated In Expression In Cerebellum Of 11 Wk SCA1 Spinocerebellar Ataxia 1 Mice GSE2867
Species: Mus musculus
Database: Enrichr library HDSigDB Mouse 2021
Study: GSE2867
Set type: gene signatures collected for Huntington's disease research
Resource: https://www.hdinhd.org/

Genes (190):
Acrbp, Adam23, Adcy8, Ago2, Ampd2, Ap1g1, Arhgap5, Arid4b, Atl2, Atp11c, Atp2b2, Atp8a1, Atrx, Bcar1, Bpgm, Brd4, Cab39l, Cabp7, Camk1d, Camk4, Cap2, Cbarp, Cck, Ccnd2, Cd151,
Cited4, Clstn2, Cntf, Cog1, Col18a1, Cpd, Creg1, Crhr1, Crim1, Cul7, Dcaf1, Ddx6, Dgkz, Dhcr24, Doc2b, Dusp1, Ece1, Ednrb, Eif3a, Elavl1, Eomes, Eras, Extl3, Fam107b, Fam117a,
Far1, Fem1b, Fermt3, Fgf1, Fmr1, Fut9, Gabrb2, Gabrb3, Galnt7, Gcnt2, Gdf10, Gmfb, Gnas, Gp1bb, Gprc5b, Gria1, Gria3, Gria4, Grk5, H2ac19, H2ac20, H3c13, H3c14, H3c15, H3c2,
H3c6, Hcn1, Hdlbp, Hipk3, Hlf, Hsd17b11, Hsd3b7, Hsp90b1, Hspa4l, Hspa5, Id4, Ift122, Igfbp5, Ighg1, Ighm, Ipo5, Itgb5, Itpka, Kalrn, Kcnb1, Kcnd2, Kcnip1, Kcnip4, Kcnma1, Kctd1,
Kctd12, Kif1c, Kif5b, Klf7, Lmcd1, Lpgat1, Mal, Malat1, Map2, Mapk8, Marcksl1, Mib1, Midn, Mtss1, Mybpc3, Naa15, Nab2, Ndst3, Nek4, Nkx2-3, Nlk, Nnat, Nr2c2, Pcmtd1, Phf10,
Plcb1, Plcb4, Plvap, Ppargc1a, Ppp1r16b, Prepl, Prkg1, Ptafr, Ptpn11, Ptpn4, Ptprr, Pum1, Pxn, Rcc2, Rell1, Rgs16, Rgs5, Rmdn3, Rora, Rorc, Rpia, Rprd1a, Sbk1, Scaf11, Sema7a,
Slc12a2, Slc15a2, Slc20a1, Slc25a30, Slc4a4, Slf1, Smarca4, Spag5, Srek1, Srf, Srgap2, Stk17b, Stom, Syne2, Syt1, Taok1, Tbl1x, Tenm1, Tfpt, Th, Thy1, Tmem47, Top2b, Tpr, Trim2,
Trpc3, Tspo, Ttc39b, Tuba8, Wdfy3, Wdr12, Wnk1, Wnt9a, Wwp1, Xiap, Xpr1, Zdhhc14, Zfp36l1, Zfp91, Zmynd8
